Gene set: MZB1
Species: Homo sapiens
Database: Harmonizome dataset LINCS L1000 CMAP CRISPR Knockout Consensus Signatures
Description: marginal zone B and B1 cell-specific protein.  (NCBI Entrez Gene Database, 51237)
Link: https://ncbi.nlm.nih.gov/gene/51237
Set type: gene perturbation
Association: gene-gene associations by differential expression of gene A following perturbation of gene B
Measurement: gene expression by L1000 assay

Increased expression (249):
MAP7, RPS4Y1, CXCL9, DEGS1, HS2ST1, NVL, TPSAB1, COMP, BASP1, SNAI2, PMP22, FASN, PPP3CA, CCL19, TGFB1, ADARB1, KDM5D, SKIC2, PHACTR2, TMEM158, ENPP1, APOD, SLC38A1, TIMP3, DNAJA3,
CXCL10, DNAJC12, TSPAN4, GNG11, PIEZO1, KANK1, DKFZP586I1420, EML3, CXCL11, NOTCH2NLA, CPE, SLC20A1, PRKACB, PDE10A, ARHGAP29, ADCY1, COL7A1, SLCO4A1, PCP4, OSBPL10, TNS3, PTK2, PLXNC1, TSPAN12, NUAK1,
TCTA, CHKB, ADAMDEC1, TOX3, SPATA20, AMIGO2, DYNLL1, NPEPL1, HAUS3, IDO1, CGA, NOTCH2, LSM5, DCLK1, LRP8, CPS1, MICAL2, IGFBP1, PAEP, DUSP2, EIF1AY, COL10A1, PRDX4, PLEC, CPB1,
CXCL14, NNMT, PPP1R14B, COL16A1, GNA11, WFDC1, PHF10, RAPSN, SPOCK1, GUSB, SERPINF1, SLC39A8, CALD1, NXN, LGR4, TATDN2, PNN, RBL2, LDOC1, KCNS3, WDR7, MIOS, CTSK, ADGRF5, ELAC2,
KCND3, DDX3Y, NHS, TENT4A, PDPK1, PRKCZ, SLC4A2, SCUBE2, PDGFC, LAMA5, SNRPG, AHR, NSMF, TBC1D16, TARDBP, PLOD2, PLPP1, ADGRG6, LRFN4, SERPINI1, BANP, SIKE1, MAPK8IP3, LRRC15, ATP5ME,
RIN2, PLCB3, INPP5A, NPTX1, BAG6, CCN3, STK25, DPM3, RRAGA, CXCL13, COL11A1, CHD1L, ZNF512B, SLC39A6, LGALS2, BTBD3, SLCO3A1, GLRX2, DSP, GGT1, OLFM1, ASPN, FAAP100, CENPB, SNX10,
BCHE, FUBP1, HSPB8, L1CAM, AEBP1, MAP3K5, CYB5R3, CNIH4, FOXA1, DVL1, CTBP2, MMP9, BRD4, GGA1, SLC29A1, TLE2, ETS2, NBPF10, DENND4B, DNAAF5, CLU, MAN1A2, TOB1, MLLT3, SMARCA4,
PLD3, AKR7A2, PLXNA1, SIK1, PLCXD1, TDO2, TTTY15, MAF, INTS1, CELSR1, UBR4, NCKAP1, STK26, KIF5B, VCAM1, TSPAN9, ODC1, LAPTM4B, AUP1, TIMM22, SQLE, PIK3CA, EIF3B, ACAN, CCL5,
CADM1, DDAH1, MRPL12, IPO13, CXADR, SDC3, PGAM1, CLCN7, PERP, CCNL2, COL15A1, H2AZ1, OTUD4, SLC2A6, USP9Y, TFPI2, PRP4K, SFTPB, SAFB2, E4F1, CBFA2T3, EEF1E1, RAI2, KLK3, C5orf15,
WT1, PCF11, IGHMBP2, SH3BGRL, TRIM44, PGRMC2, LIMD2, PHKA2, MICALL2, DGKZ, CD320, PROCR, SLC22A1, ZBED1, FBXO41, PHTF2, TSC22D1, SPINK2, PRSS21, CYTL1, COL5A2, GNG10, STXBP2, TENT5A

Decreased expression (250):
SSBP2 MAL ARID4A XIC LTF SFRP1 CXCL8 PI3 LCN2 GABRP MT1E IFIT1 PADI2 PLBD1 ABLIM1 MX1 AKAP12 SLPI CFI FIS1 OXA1L AKR1B10 IFI44L CDC20 PDZK1IP1
MT1X IFI16 TSPAN8 FABP7 LGALS13 LY6D MME CRABP1 IFI27 AOC1 MDK ALDH1A2 CRYAB CXCL12 SLC4A4 KRT13 ARMCX2 GYPC S100A9 IFITM1 S100A7 GATM IFI44 GPRC5A ISG15
FXYD3 SPRR3 DOK5 S100P ATF3 ALDH2 CDH3 MYBPC1 ANXA1 ALDH1A1 ATP6V1D PLAUR MUC5AC BLNK CD59 FOXG1 DLST LY96 DNTT TNFSF10 UCHL1 KLK10 CHI3L1 F3 RCBTB2
SERPINB9 DEFB1 DHRS3 CLCA4 GSTP1 EMP1 SERPINB1 CA2 TRIM22 G0S2 ETHE1 EGR2 EIF5A BHLHE41 SELL CTSS S100A8 MUC5B DHRS9 FLI1 PRKCQ MT1HL1 POU2AF1 CEACAM7 CNTN1
TACSTD2 RRAGD MT1H MZB1 SRPX2 KRT15 TADA2A IFITM2 DSG3 LTA4H GPM6B CES1 PNMA8A SPINK5 OLFM4 SERPINB4 PITX3 XPO7 CASP10 ARHGEF6 KLK13 SLC6A14 LAMP3 VPREB1 BBOX1
TNNC1 IGFBP5 LAPTM5 ADD3 TCN1 S100A12 H1-0 PAK1 SLC2A10 CSTA TAGLN2 PHLDA1 PLSCR1 TSPAN1 HERC6 NES H2AC6 S100A14 PLIN3 TM6SF1 CSRP2 ANXA2P2 DRC9 CYBA PEG3
IFIT3 DEPP1 CTSE FGFBP1 EDN3 SERPINB3 B3GNT2 DPYD FABP5 IGFBP2 CLIC5 FOLR1 NCF2 MT2A AK4 IRF9 IL1R2 CALB1 GCA MT1F UBE2H FLRT3 RIOK3 SMAGP ANPEP
IGLL1 MT1G FAR2 ID4 BST2 OPTN RSL1D1 RASGRP1 IMPDH2 GLOD4 DAZAP2 GCNT3 ABCA8 RNASET2 ALCAM MOXD1 ITGA4 GNAQ IDH2 RAB11FIP1 ANXA11 C1orf54 DUOX2 FHL1 CAPG
PSAP P2RX4 JPT1 PNMA2 CLDN10 ADA SPRR1B VTCN1 NMRK1 NFATC3 CDK14 FCGBP GALNT12 CLDN7 CXCL5 OAS2 ADGRL2 CD53 MGP TST RASSF2 PTPRZ1 SCEL HLA-B FMO2
MYO1C BLVRB HCLS1 OPHN1 SASH3 TMPRSS11D GPR183 GALNT6 ANG KRT19 CFDP1 IL2RG FAM107A ERGIC3 BMAL2 MCL1 IL1RN MMP7 OGN IFITM3 DIRAS3 BMP7 TMC5 RGS4 SNCA
